Organism: Homo sapiens
Source: Harmonizome dataset CMAP Signatures of Differentially Expressed Genes for Small Molecules
Set type: small molecule perturbation
Association: gene-small molecule associations by differential expression of gene following small molecule perturbation
Measurement: gene expression by microarray

Increased expression (98):
- ADD2 (adducin 2)
- AFF3 (ALF transcription elongation factor 3)
- ALDH1L1 (aldehyde dehydrogenase 1 family member L1)
- ALDH4A1 (aldehyde dehydrogenase 4 family member A1)
- ALDH5A1 (aldehyde dehydrogenase 5 family member A1)
- APOE (apolipoprotein E)
- APP (amyloid beta precursor protein)
- AR (androgen receptor)
- ARHGEF11 (Rho guanine nucleotide exchange factor 11)
- ARNT (aryl hydrocarbon receptor nuclear translocator)
- ARR3 (arrestin 3)
- B9D2 (B9 domain containing 2)
- BCL2L10 (BCL2 like 10)
- BORCS6 (BLOC-1 related complex subunit 6)
- BTN3A1 (butyrophilin subfamily 3 member A1)
- C1QL1 (complement C1q like 1)
- CAMKK2 (calcium/calmodulin dependent protein kinase kinase 2)
- CAMSAP2 (calmodulin regulated spectrin associated protein family member 2)
- CHRNA2 (cholinergic receptor nicotinic alpha 2 subunit)
- CHST7 (carbohydrate sulfotransferase 7)
- DNAI2 (dynein axonemal intermediate chain 2)
- DUSP4 (dual specificity phosphatase 4)
- EFNB2 (ephrin B2)
- EIF1 (eukaryotic translation initiation factor 1)
- F5 (coagulation factor V)
- FUBP1 (far upstream element binding protein 1)
- GPATCH4 (G-patch domain containing 4 (gene/pseudogene))
- GPR19 (G protein-coupled receptor 19)
- GPR3 (G protein-coupled receptor 3)
- GSN (gelsolin)
- GTPBP1 (GTP binding protein 1)
- GTPBP3 (GTP binding protein 3, mitochondrial)
- HSPA2 (heat shock protein family A (Hsp70) member 2)
- ICA1 (islet cell autoantigen 1)
- ID3 (inhibitor of DNA binding 3)
- IDS (iduronate 2-sulfatase)
- IFI6 (interferon alpha inducible protein 6)
- IFITM1 (interferon induced transmembrane protein 1)
- IL1RN (interleukin 1 receptor antagonist)
- IQCK (IQ motif containing K)
- IQSEC1 (IQ motif and Sec7 domain ArfGEF 1)
- IRF4 (interferon regulatory factor 4)
- KLHL36 (kelch like family member 36)
- LIN7B (lin-7 cell polarity scaffold B)
- LMF1 (lipase maturation factor 1)
- LRCH4 (leucine rich repeats and calponin homology domain containing 4)
- MAPK14 (mitogen-activated protein kinase 14)
- MAU2 (MAU2 sister chromatid cohesion factor)
- MMP14 (matrix metallopeptidase 14)
- MMP24 (matrix metallopeptidase 24)
- MORN1 (MORN repeat containing 1)
- MOS (MOS proto-oncogene, serine/threonine kinase)
- MS4A4A (membrane spanning 4-domains A4A)
- MTAP (methylthioadenosine phosphorylase)
- MVP (major vault protein)
- NDUFA2 (NADH:ubiquinone oxidoreductase subunit A2)
- NFATC1 (nuclear factor of activated T cells 1)
- NLRP1 (NLR family pyrin domain containing 1)
- ODAD2 (outer dynein arm docking complex subunit 2)
- OPCML (opioid binding protein/cell adhesion molecule like)
- OR2B6 (olfactory receptor family 2 subfamily B member 6)
- PALLD (palladin, cytoskeletal associated protein)
- PDE4A (phosphodiesterase 4A)
- PDE4DIP (phosphodiesterase 4D interacting protein)
- PI4K2A (phosphatidylinositol 4-kinase type 2 alpha)
- PICK1 (protein interacting with PRKCA 1)
- POU2F2 (POU class 2 homeobox 2)
- PSG4 (pregnancy specific beta-1-glycoprotein 4)
- PTPRN2 (protein tyrosine phosphatase receptor type N2)
- PVR (PVR cell adhesion molecule)
- RFX2 (regulatory factor X2)
- RHOT2 (ras homolog family member T2)
- RNF126P1 (ring finger protein 126 pseudogene 1)
- RNF6 (ring finger protein 6)
- RPS2 (ribosomal protein S2)
- RPS28 (ribosomal protein S28)
- RRN3P1 (RRN3 pseudogene 1)
- RTL8A (retrotransposon Gag like 8A)
- RUNDC3B (RUN domain containing 3B)
- SEMA4G (semaphorin 4G)
- SIGLEC8 (sialic acid binding Ig like lectin 8)
- SLAMF8 (SLAM family member 8)
- SMTN (smoothelin)
- SUSD4 (sushi domain containing 4)
- TAPT1 (transmembrane anterior posterior transformation 1)
- TEX261 (testis expressed 261)
- TFAP2A (transcription factor AP-2 alpha)
- TMC7 (transmembrane channel like 7)
- TNFSF14 (TNF superfamily member 14)
- TRAF4 (TNF receptor associated factor 4)
- TYMP (thymidine phosphorylase)
- VWA1 (von Willebrand factor A domain containing 1)
- XYLT2 (xylosyltransferase 2)
- ZMIZ2 (zinc finger MIZ-type containing 2)
- ZNF276 (zinc finger protein 276)
- ZNF354A (zinc finger protein 354A)
- ZNF552 (zinc finger protein 552)
- ZNF862 (zinc finger protein 862)

Decreased expression (95):
- BNC2 (basonuclin zinc finger protein 2)
- RNF39 (ring finger protein 39)
- OXCT2 (3-oxoacid CoA-transferase 2)
- DHRS9 (dehydrogenase/reductase 9)
- HOXC8 (homeobox C8)
- GTPBP6 (GTP binding protein 6)
- PIM2 (Pim-2 proto-oncogene, serine/threonine kinase)
- ERO1B (endoplasmic reticulum oxidoreductase 1 beta)
- NECAB3 (N-terminal EF-hand calcium binding protein 3)
- EPHB6 (EPH receptor B6)
- DOC2A (double C2 domain alpha)
- POM121L2 (POM121 transmembrane nucleoporin like 2)
- TMEM134 (transmembrane protein 134)
- THRAP3 (thyroid hormone receptor associated protein 3)
- TRAPPC14 (trafficking protein particle complex subunit 14)
- LIME1 (Lck interacting transmembrane adaptor 1)
- RAB3IL1 (RAB3A interacting protein like 1)
- LSM14B (LSM family member 14B)
- ZFHX2 (zinc finger homeobox 2)
- PODNL1 (podocan like 1)
- ATG9A (autophagy related 9A)
- SLC12A7 (solute carrier family 12 member 7)
- PAFAH1B2 (platelet activating factor acetylhydrolase 1b catalytic subunit 2)
- SNX29P2 (sorting nexin 29 pseudogene 2)
- ZNF16 (zinc finger protein 16)
- RUSC2 (RUN and SH3 domain containing 2)
- MAP3K14 (mitogen-activated protein kinase kinase kinase 14)
- INO80D (INO80 complex subunit D)
- RTL10 (retrotransposon Gag like 10)
- SULT1B1 (sulfotransferase family 1B member 1)
- RAB17 (RAB17, member RAS oncogene family)
- GSTA3 (glutathione S-transferase alpha 3)
- CFP (complement factor properdin)
- DVL1 (dishevelled segment polarity protein 1)
- RAB5B (RAB5B, member RAS oncogene family)
- MTG1 (mitochondrial ribosome associated GTPase 1)
- APOBEC2 (apolipoprotein B mRNA editing enzyme catalytic subunit 2)
- MPZ (myelin protein zero)
- CENPT (centromere protein T)
- LOC729164
- HDAC7 (histone deacetylase 7)
- GABRR2 (gamma-aminobutyric acid type A receptor subunit rho2)
- CHST8 (carbohydrate sulfotransferase 8)
- GTF2IRD1 (GTF2I repeat domain containing 1)
- SPATA20 (spermatogenesis associated 20)
- PADI1 (peptidyl arginine deiminase 1)
- IGLL3P (immunoglobulin lambda like polypeptide 3, pseudogene)
- KCNMB4 (potassium calcium-activated channel subfamily M regulatory beta subunit 4)
- GRINA (glutamate ionotropic receptor NMDA type subunit associated protein 1)
- DRAM1 (DNA damage regulated autophagy modulator 1)
- RFNG (RFNG O-fucosylpeptide 3-beta-N-acetylglucosaminyltransferase)
- MCC (MCC regulator of Wnt signaling pathway)
- TSC22D4 (TSC22 domain family member 4)
- FAM222B (family with sequence similarity 222 member B)
- TMEM187 (transmembrane protein 187)
- FBXL6 (F-box and leucine rich repeat protein 6)
- SOCS7 (suppressor of cytokine signaling 7)
- CAPN15 (calpain 15)
- FBP1 (fructose-bisphosphatase 1)
- ZNF749 (zinc finger protein 749)
- SNAI1 (snail family transcriptional repressor 1)
- PER3 (period circadian regulator 3)
- C1orf159 (chromosome 1 open reading frame 159)
- SERTAD3 (SERTA domain containing 3)
- SH2D4A (SH2 domain containing 4A)
- GIT1 (GIT ArfGAP 1)
- MBNL3 (muscleblind like splicing regulator 3)
- CYP17A1 (cytochrome P450 family 17 subfamily A member 1)
- SLC12A8 (solute carrier family 12 member 8)
- GRIP2 (glutamate receptor interacting protein 2)
- CAPN1 (calpain 1)
- C1orf105 (chromosome 1 open reading frame 105)
- YPEL1 (yippee like 1)
- FOSL1 (FOS like 1, AP-1 transcription factor subunit)
- GNL1 (G protein nucleolar 1)
- EXOSC1 (exosome component 1)
- SALL2 (spalt like transcription factor 2)
- MX1 (MX dynamin like GTPase 1)
- KHDRBS3 (KH RNA binding domain containing, signal transduction associated 3)
- UBE2NL (ubiquitin conjugating enzyme E2 N like (gene/pseudogene))
- GABRB2 (gamma-aminobutyric acid type A receptor subunit beta2)
- SLC25A10 (solute carrier family 25 member 10)
- SV2A (synaptic vesicle glycoprotein 2A)
- BTBD8 (BTB domain containing 8)
- PLTP (phospholipid transfer protein)
- NOD2 (nucleotide binding oligomerization domain containing 2)
- FBRS (fibrosin)
- DNAL4 (dynein axonemal light chain 4)
- EEIG1 (estrogen-induced osteoclastogenesis regulator 1)
- H2AC17 (H2A clustered histone 17)
- LY6G6C (lymphocyte antigen 6 family member G6C)
- ERN2 (endoplasmic reticulum to nucleus signaling 2)
- H1-6 (H1.6 linker histone, cluster member)
- A2M (alpha-2-macroglobulin)
- SEMA4D (semaphorin 4D)

Set: trihexyphenidyl-2158
